Set: TAK-733_PANC-1
Species: Homo sapiens
Database: Harmonizome dataset Tahoe Therapeutics Tahoe 100M Perturbation Atlas
Description: TAK-733 perturbation in PANC-1 cell line (Tahoe Therapeutics)
Set type: drug perturbation
Association: gene-drug perturbation associations by differential expression of gene following drug perturbation
Measurement: gene expression by RNA-seq

Increased expression (100):
FBL, PABPC1, HSP90AB1, SUPT5H, EEF2, MYH9, KCNMA1, DST, HSP90AA1, AKAP12, HSPD1, EIF4G2, TRIO, DNAJC5, RPS3, PRKDC, HSPA9, RPS12, TIMM50, PSMC4, ENO1, HUWE1, PLOD2, HSPA8, LOC112694756,
HNRNPU, SRRM2, SAMD4B, PKM, SET, KRT18, ANXA2, PLEC, AKT2, HNRNPA2B1, TAF15, RPS16, LDHA, MKI67, EIF4G1, NOLC1, RPS8, MACF1, SFTPA2, KCNQ5, RACK1, PRRC2C, RPS17, YBX1, UPP1,
GARS1, PAF1, SMAD3, KRT8, SERBP1, FRMD5, RPL37A, PA2G4, ASAP1, DDX56, APLP2, RPS10, NPM1, ENAH, STC2, TPM3, EIF3K, CCT6A, CANX, FAT1, VEGFA, CTTN, EIF3A, APP, EIF4G3,
KTN1, SAMD4A, KPNB1, TXNRD1, RPL11, B2M, IPO7, WNK1, P4HB, RPS27A, EEF1A1, SMG1, HNRNPA1, CLIP1, LRPPRC, RPLP2, NOP56, CLTA, DNAJA1, CYCS, RPS13, NUP98, RPL38, HNRNPL, PGK1

Decreased expression (100):
VIM VCL TM4SF1 EGR1 SERPINE1 MCL1 WWTR1 TMSB10 S100A6 PITPNC1 ZFP36 SPRED2 THSD4 ERRFI1 SBF2 MT2A ELL2 CTSD SEMA4B SMURF2 PHLDA1 JMJD1C SLC4A7 ZBTB20 EEPD1
VMP1 RAP1B CD44 PLEKHG2 SLC38A2 ATG7 MAML3 PTMA EFNA5 ATM AHNAK BMAL2 TFPI SCD HMGA2 KAT6B PDE10A TBC1D8 NABP1 ANTXR2 COXFA4L3 RTN4 MOSMO RICTOR PTPN12
TPT1 MED29 NFKBIZ ZMYND8 BLZF1 SMURF1 RASA2 GCC2 KLF7 PNRC1 NPAS2 ZNF546 CD55 HIVEP3 MON2 ODF2L UBE2R2 TAX1BP1 SYT1 MINDY2 TMEM263 SPRY4 MARF1 AKAP9 STK17A
CD59 OGA MCTP1 BCAS3 ELF2 HMGA1 LRRC49 PAN3 SMIM14 SEC22A LGALS1 RB1CC1 RPS24 BMP6 NT5E EXT1 DDX50 CCDC91 BTG1 TUT7 HIP1 MYADM ARB2A RAB5A WDFY2
